Gene set: CPC006 SNUC4 6H-tyrphostin ag 1478-56.78
Species: Homo sapiens
Database: Enrichr library LINCS L1000 Chem Pert
Set type: genes differentially expressed after treatment with a drug or compound
Resource: https://clue.io/

Up-regulated or higher (83):
- XPO7 (exportin 7)
- ZNRF4 (zinc and ring finger 4)
- TRIM13 (tripartite motif containing 13)
- DDX31 (DEAD-box helicase 31)
- SRGN (serglycin)
- LINC00472 (long independently transcribed non-coding RNA 472)
- DNASE2 (deoxyribonuclease 2, lysosomal)
- FAM131B (family with sequence similarity 131 member B)
- H3C3 (H3 clustered histone 3)
- PLSCR4 (phospholipid scramblase 4)
- RAB11FIP2 (RAB11 family interacting protein 2)
- RFX1 (regulatory factor X1)
- CCNB1 (cyclin B1)
- DIDO1 (death inducer-obliterator 1)
- DYRK2 (dual specificity tyrosine phosphorylation regulated kinase 2)
- GRID2 (glutamate ionotropic receptor delta type subunit 2)
- SLC22A1 (solute carrier family 22 member 1)
- CBLL1 (Cbl proto-oncogene like 1)
- HEMK1 (HemK methyltransferase 1, mitochondrial release factors N(5)-glutamine)
- POP5 (POP5 ribonuclease P/MRP subunit)
- FOXF1 (forkhead box F1)
- IL27RA (interleukin 27 receptor subunit alpha)
- MFNG (MFNG O-fucosylpeptide 3-beta-N-acetylglucosaminyltransferase)
- POLR3F (RNA polymerase III subunit F)
- EPM2A (EPM2A glucan phosphatase, laforin)
- NOC2L (NOC2 like nucleolar associated transcriptional repressor)
- ADH5 (alcohol dehydrogenase 5 (class III), chi polypeptide)
- CDH3 (cadherin 3)
- SOX4 (SRY-box transcription factor 4)
- RPAP1 (RNA polymerase II associated protein 1)
- SPPL2B (signal peptide peptidase like 2B)
- LAMA4 (laminin subunit alpha 4)
- SLC30A10 (solute carrier family 30 member 10)
- INVS (inversin)
- AKAP13 (A-kinase anchoring protein 13)
- HDC (histidine decarboxylase)
- ABCC6 (ATP binding cassette subfamily C member 6)
- CCL25 (C-C motif chemokine ligand 25)
- CENPS (centromere protein S)
- CNOT4 (CCR4-NOT transcription complex subunit 4)
- RNASEH2A (ribonuclease H2 subunit A)
- CALM1 (calmodulin 1)
- EYA2 (EYA transcriptional coactivator and phosphatase 2)
- RPL31 (ribosomal protein L31)
- RNF34 (ring finger protein 34)
- ABR (ABR activator of RhoGEF and GTPase)
- FJX1 (four-jointed box kinase 1)
- C5 (complement C5)
- ZNF821 (zinc finger protein 821)
- KCNJ5 (potassium inwardly rectifying channel subfamily J member 5)
- ATP6V0E1 (ATPase H+ transporting V0 subunit e1)
- CAPG (capping actin protein, gelsolin like)
- UBQLN2 (ubiquilin 2)
- NPHP4 (nephrocystin 4)
- CACNG5 (calcium voltage-gated channel auxiliary subunit gamma 5)
- ZZEF1 (zinc finger ZZ-type and EF-hand domain containing 1)
- ATP6V1F (ATPase H+ transporting V1 subunit F)
- H2BC5 (H2B clustered histone 5)
- SYNE2 (spectrin repeat containing nuclear envelope protein 2)
- NRCAM (neuronal cell adhesion molecule)
- KAZALD1 (Kazal type serine peptidase inhibitor domain 1)
- XPNPEP2 (X-prolyl aminopeptidase 2)
- FZD7 (frizzled class receptor 7)
- PLEKHH3 (pleckstrin homology, MyTH4 and FERM domain containing H3)
- GJD2 (gap junction protein delta 2)
- ASS1 (argininosuccinate synthase 1)
- BEX4 (brain expressed X-linked 4)
- NUP214 (nucleoporin 214)
- ASRGL1 (asparaginase and isoaspartyl peptidase 1)
- PODXL (podocalyxin like)
- VAPB (VAMP associated protein B and C)
- SNAPC3 (small nuclear RNA activating complex polypeptide 3)
- ZNF839 (zinc finger protein 839)
- SLC38A6 (solute carrier family 38 member 6)
- GINS2 (GINS complex subunit 2)
- ATF5 (activating transcription factor 5)
- APOBEC3A (apolipoprotein B mRNA editing enzyme catalytic subunit 3A)
- EPB41L1 (erythrocyte membrane protein band 4.1 like 1)
- SQLE (squalene epoxidase)
- PLXNB1 (plexin B1)
- COQ8A (coenzyme Q8A)
- LHCGR (luteinizing hormone/choriogonadotropin receptor)
- BAG3 (BAG cochaperone 3)

Down-regulated or lower (69):
ACAA1, ACTL7A, ADGRL2, ADRA1A, AHNAK, ALX3, AP3S2, AQP1, ARID4B, ARL6IP1, ASB8, ASGR1, ASMT, ATP2A3, BSPRY, CA5BP1, CCL5, CD320, CD44, CD86, CDKN2A, CETN3, CNIH1, CORO1A, CTRB2,
CTSD, CYP1A1, CYP3A43, DCUN1D4, DHRS2, DICER1, DKC1, DNAH17, DPF2, DPP6, EHMT1, EIF4E2, ELK4, FKBP4, FOXG1, GAS2, GNAS, GPATCH1, GSDME, HES1, HNRNPH2, HOXA11, HOXD10, IGF2BP2, NOTCH1,
NPY, OLFML2B, OR2W1, PPAN, PRPF18, PTK2B, RENBP, SASH3, SBSPON, SCP2, SH3BP5, SPDL1, TIMM9, TUBB6, UBE3C, UBR5, XK, ZC3H7B, ZNF586
